Pentoxifylline_NCI-H2030
Homo sapiens, Harmonizome dataset Tahoe Therapeutics Tahoe 100M Perturbation Atlas

Pentoxifylline perturbation in NCI-H2030 cell line (Tahoe Therapeutics)

Set type: drug perturbation
Association: gene-drug perturbation associations by differential expression of gene following drug perturbation
Measurement: gene expression by RNA-seq

Increased expression (100):
FTH1, TMSB10, CMIP, GAPDH, CITED2, UBASH3B, ARIH1, SMOC1, CNOT1, EEF1G, LOC112694756, HDAC9, SIPA1L1, BRD2, IGFBP3, USP36, CRIM1, ACTN1, FTL, ERRFI1, COPA, AP1G1, PPP2R2A, INO80, GON4L,
P4HB, PYGL, PTP4A1, PPP3CA, AKAP13, HLA-A, EXT1, TBL1XR1, FLNA, LOC102724023, HSPA8, SLC38A2, FMNL2, MLLT10, HNRNPC, RPS4Y1, PLS3, LPP, RPL18, EGFR, RBM39, ERBIN, KDM3A, XRCC5, RHOB,
ZCCHC7, CTBP2, CFDP1, RPS2, RASAL2, RICTOR, ASXL1, LAMA5, CCN2, MRTFA, CABIN1, PPP6R3, CAVIN1, NUP98, RHOA, NR4A1, ATF7, TNRC6B, CYTH1, EWSR1, UPF2, HERC4, FBXO42, GLG1, PTPRJ,
ZNF335, PGAM4, NLK, SBF2, EEF2, KAT6B, GBE1, PHLDA1, EPG5, TRIO, RASSF8, BASP1, HDLBP, PRRC2A, BANP, STC2, FLNB, EGR1, PKM, TPD52, PSEN1, ECT2, DSCAM, RRP12, RPS27

Decreased expression (100):
- PDE4D (phosphodiesterase 4D)
- MT2A (metallothionein 2A)
- PM20D1 (peptidase M20 domain containing 1)
- VIM (vimentin)
- HSP90AA1 (heat shock protein 90 alpha family class A member 1)
- TM4SF1 (transmembrane 4 L six family member 1)
- TFPI2 (tissue factor pathway inhibitor 2)
- GRAMD1B (GRAM domain containing 1B)
- HSP90AB1 (heat shock protein 90 alpha family class B member 1)
- ITGB1 (integrin subunit beta 1)
- ROBO2 (roundabout guidance receptor 2)
- ASPH (aspartate beta-hydroxylase)
- WWOX (WW domain containing oxidoreductase)
- FGB (fibrinogen beta chain)
- BIRC3 (baculoviral IAP repeat containing 3)
- IMMP2L (inner mitochondrial membrane peptidase subunit 2)
- HNRNPA2B1 (heterogeneous nuclear ribonucleoprotein A2/B1)
- YWHAZ (tyrosine 3-monooxygenase/tryptophan 5-monooxygenase activation protein zeta)
- RPS12 (ribosomal protein S12)
- TPT1 (tumor protein, translationally-controlled 1)
- TFPI (tissue factor pathway inhibitor)
- EDIL3 (EGF like and discoidin domains 3)
- RTN4 (reticulon 4)
- NQO1 (NAD(P)H quinone dehydrogenase 1)
- USP3 (ubiquitin specific peptidase 3)
- TPM3 (tropomyosin 3)
- ZNF292 (zinc finger protein 292)
- PDE8A (phosphodiesterase 8A)
- EFNA5 (ephrin A5)
- ANXA2 (annexin A2)
- PABPC1 (poly(A) binding protein cytoplasmic 1)
- RPS8 (ribosomal protein S8)
- SRGN (serglycin)
- RPS25 (ribosomal protein S25)
- YWHAB (tyrosine 3-monooxygenase/tryptophan 5-monooxygenase activation protein beta)
- RB1CC1 (RB1 inducible coiled-coil 1)
- NAMPT (nicotinamide phosphoribosyltransferase)
- RPLP0 (ribosomal protein lateral stalk subunit P0)
- EIF1 (eukaryotic translation initiation factor 1)
- ITGA2 (integrin subunit alpha 2)
- NUCKS1 (nuclear casein kinase and cyclin dependent kinase substrate 1)
- ETS1 (ETS proto-oncogene 1, transcription factor)
- NFKBIA (NFKB inhibitor alpha)
- RAD51B (RAD51 paralog B)
- NAP1L1 (nucleosome assembly protein 1 like 1)
- IER3 (immediate early response 3)
- HSPD1 (heat shock protein family D (Hsp60) member 1)
- LANCL1 (LanC like glutathione S-transferase 1)
- LDHB (lactate dehydrogenase B)
- PLOD2 (procollagen-lysine,2-oxoglutarate 5-dioxygenase 2)
- RPL19 (ribosomal protein L19)
- GLIS3 (GLIS family zinc finger 3)
- PSMD14 (proteasome 26S subunit, non-ATPase 14)
- DST (dystonin)
- BICC1 (BicC family RNA binding protein 1)
- GPHN (gephyrin)
- ACTR2 (actin related protein 2)
- PDIA3 (protein disulfide isomerase family A member 3)
- SOD2 (superoxide dismutase 2)
- TOP2A (DNA topoisomerase II alpha)
- SEMA3C (semaphorin 3C)
- PITPNC1 (phosphatidylinositol transfer protein cytoplasmic 1)
- IFIT2 (interferon induced protein with tetratricopeptide repeats 2)
- B2M (beta-2-microglobulin)
- MAP3K20 (mitogen-activated protein kinase kinase kinase 20)
- RPS23 (ribosomal protein S23)
- EPB41L2 (erythrocyte membrane protein band 4.1 like 2)
- UPP1 (uridine phosphorylase 1)
- APLP2 (amyloid beta precursor like protein 2)
- FNDC3B (fibronectin type III domain containing 3B)
- LAMB1 (laminin subunit beta 1)
- ANKRD28 (ankyrin repeat domain 28)
- ADGRG6 (adhesion G protein-coupled receptor G6)
- CENPF (centromere protein F)
- HSP90B1 (heat shock protein 90 beta family member 1)
- FGG (fibrinogen gamma chain)
- ANKRD12 (ankyrin repeat domain 12)
- OSMR (oncostatin M receptor)
- RPS6 (ribosomal protein S6)
- THSD4 (thrombospondin type 1 domain containing 4)
- RPL11 (ribosomal protein L11)
- NPM1 (nucleophosmin 1)
- KIF5B (kinesin family member 5B)
- RPS21 (ribosomal protein S21)
- NCOA7 (nuclear receptor coactivator 7)
- ATP5F1E (ATP synthase F1 subunit epsilon)
- DEK (DEK proto-oncogene)
- CALM2 (calmodulin 2)
- MAP3K2 (mitogen-activated protein kinase kinase kinase 2)
- CFLAR (CASP8 and FADD like apoptosis regulator)
- POLR2A (RNA polymerase II subunit A)
- LRMDA (leucine rich melanocyte differentiation associated)
- MACF1 (microtubule actin crosslinking factor 1)
- DOCK4 (dedicator of cytokinesis 4)
- CXCL8 (C-X-C motif chemokine ligand 8)
- PFKP (phosphofructokinase, platelet)
- MCL1 (MCL1 apoptosis regulator, BCL2 family member)
- RPS24 (ribosomal protein S24)
- PRKDC (protein kinase, DNA-activated, catalytic subunit)
- IPO7 (importin 7)
